Set: Rna-Seq Analysis Dta-Injured Retina GSE71364 1
Species: Mus musculus
Database: Enrichr library RNAseq Automatic GEO Signatures Mouse
Study: GSE71364
Set type: genes differentially expressed between conditions of a GEO RNA-seq study

Up-regulated or higher (250):
Acadm, Adgrg6, Alpk1, Amotl2, Ap3m1-ps, Aqp9, Arhgap8, Arid5a, Asap3, Atf4, Atp6v0a4, BB114814, Bend3, Bhlhe41, Birc3, Brix1, Btg3, C4b, Calca, Ccar1, Ccl12, Ccl2, Ccl3, Ccl5, Ccl7,
Ccn1, Ccnd3, Ccnl1, Cd28, Cd44, Cdcp3, Cdk2ap1rt, Cebpb, Cebpd, Ciart, Coq10b, Cpeb1, Cpne1, CR974586.6, Creb5, Cry1, Csf1, Csrnp1, Ctps1, Cxcl10, Cybrd1, Dbp, Dcps, Ddx60, Edar,
Egr2, Egr3, Eif1a, Eif3a, Epha2, Erp27, Erf, F11, Fam167a, Fas, Fbxw4, Fgf2, Gadd45b, Gbp10, Gbp11, Gbp2, Gbp3, Gbp4, Gbp5, Gbp6, Gbp7, Gbp9, Gdf15, Gfap, Glipr2,
Gm11735, Gm12966, Gm30191, Gm43058, Gm5763, Gm9114, Gnl3, Gpr146, Grik3, Gsc2, Gtf2f2, Gtpbp4, Gzmm, H2ac10, H3c4, H3c8, H3f3a-ps2, H4c18, H4c8, H4c9, Hapstr1, Herc6, Hgh1, Hormad2, Ifi202b,
Ifi47, Ifih1, Ifit1, Ifit3, Ifit3b, Ifitm3, Ifrd1, Iigp1, Ikzf4, Il21, Ino80, Irf1, Irf2, Irgm1, Irgm2, Isg15, Jchain, Jun, Junb, Kdm4c, Klf10, Klf6, Kmt5a, Lif, Lonrf1,
Ltb, Ltbr, Maff, Mafk, Map3k14, Mapkapk3, Mcam, Mcl1, Mcoln2, Mex3c, Mideas, Mitd1, Mrpl49, Mt1, Mt2, Muc1, Mx1, Mx2, Mybbp1a, Ncoa4-ps, Neurl3, Nfil3, Nfkbia, Nop14, Nop58,
Nphp4, Nr1d1, Nuak2, Oas1b, Oasl1, Oasl2, Osmr, Otud1, Ovgp1, P2ry2, Parp14, Pbld2, Pcdh15, Pcf11, Pdgfb, Pdpn, Per2, Pes1, Phldb1, Piezo1, Pim1, Pim3, Plau, Pmpcb, Pno1,
Potefam3e, Ppp1r3a, Ppp4r1, Prag1, Pros1, Prr5l, Prrg4, Ptgfr, Ptp4a1, Ptpn20, Rab20, Rabggtb, Rel, Rela, Relb, Rex2, Rhbdf1, Rigi, Ripk1, Ripor3, Rnd3, Zfp36, Rnf213, Ror2, Rras,
Rrp15, Rrs1, Rsad2, Rtp4, S1pr3, Samd9l, Sertad1, Slc12a4, Sltm, Snhg16, Socs2, Socs3, Sox3, Spesp1, Srm, Stat1, Stat3, Suv39h2, Synpo, Tas1r2, Tcf7, Tchh, Tcp10a, Polk, Tiparp,
Tlr2, Tmem51, Tmprss9, Tnfaip6, Tnfrsf1a, Tnfsf18, Tnpo1, Tor3a, Tra2b, Trim21, Trim34a, Trip6, Trit1, Trp53, Tspan4, Ttc7, Txnrd1, Ulbp1, Usp18, Vcam1, Xaf1, Xpo5, Yars2, Zbtb2, Znhit6

Down-regulated or lower (250):
Abca8a Abca9 Abi3bp Acot11 Adamts16 Adcy6 Agt Aif1l Ak4 Aldh2 Aldoa Aldoc Angpt4 Antxr1 Aqp1 Aqp4 Arhgef19 Asl Atp7b B4galt2 Bloc1s2-ps Cacna1f Calr Camta2 Cbl
Ccdc180 Ccdc89 Cd59a Cenpa Cep164 Cep19 Cetn2 Chst3 Cmtm5 Cntn1 Col23a1 Col2a1 Col4a3 Cox7a2l Cpm Csrp1 Cutal Cyp26b1 Cyp4f13 Ddit4 Dhcr24 Dixdc1 Dkk3 Dnajc18 Dsg1b
Dyrk2 Efhd1 Elmod2 Elovl2 Eml3 Emp2 Enho Eno1 Nbl1 Eps8l2 Fads1 Fads2 Fam107a Fam3a Fau Fbln7 Fbxo2 Fbxo43 Fdps Fgf1 Fkbp14 Flt1 Fn3krp Foxo4 Frmpd1
Fsd1l FUT10 Fxyd6 Gabra2 Galnt4 Gas7 Gfpt1 Glb1l3 Glul Gm10132 Gm10288 Gm10308 Gm12470 Gm14295 Gm14391 Gm14399 Gm14403 Gm14410 Gm14418 Gm14419 Gm14421 Gm3005 Gm44954 Gm4631 Gm5113
Gm5537 Gm6750 Gm6781 Gm6967 Gm7353 Gm7656 Gm7816 Gm9146 Gm9726 Gm9761 Gm9843 Gnb1 Gpld1 Gpr37 Gpsm3 Gramd2a Gstm5 Gstp1 Hcls1 Hfe Hilpda Hmgcs2 Hmgn2 Hook3 Hsf2
Hspa1a Hspa1b Hspa8 Htra1 Hyal1 Ift22 Igf2 Igfbp4 Il20ra Ints7 Ivd Jag1 Jarid2 Kcnj10 Kif21b Klhl18 Klhl3 Ldhb Map3k12 Mapk15 Mbnl1 Metrn Mlc1 Mturn Myh14
Myzap Ndn Ndrg2 Ndufs5 Nipal1 Notum Nr2e3 Nsdhl Pdia4 Pdyn Pgm2 Pitpnc1 Pitpnm3 Plaat3 Plch2 Plod1 Pofut1 Ppargc1b Prelp Proser2 Ptp4a2 Pygb Rab27a Rab37 Rassf8
Rbms2 Rftn2 Rhpn2 Ribc2 Rimkla Rims3 Rlbp1 Rnf123 Rnf141 RP23-313J14.7 RP23-74O12.6 RP24-364D22.5 Rpl9-ps4 Rps12 Rps15 Rps15a-ps7 Rps25 Rps4x Rps5 Rps8 Sbk1 Scd1 Scd2 Scn4a Scube3
Sema3f Sema6c Sema7a Sesn3 Sfxn5 Shisa2 Shisa4 Slc16a3 Slc17a3 Slc2a1 Slco1c1 Slitrk2 Slx1b Snn St6galnac2 Stard4 Stk36 Tcn2 Tex261 Thrsp Tlcd3b Tmem19 Tmem229b Tmem230 Tmem63b
Tns3 Tpcn1 Tpt1 Tpt1-ps3 Trak2 Trmt2b Tspan33 Ttll3 Tuba4a Uba52 Utp14b Wbp1 Wdr89 Wfdc1 Wipi1 Xrcc2 Ypel2 Ywhaq-ps3 Zbtb4 Zfp1006 Zfp593os Zfp696 Zfp933 Zfp953 Zfp973
